# Miglustat

Organism: Homo sapiens
Source: Enrichr library LINCS L1000 Chem Pert Consensus Sigs
Set type: genes differentially expressed after treatment with a drug or compound
Resource: https://maayanlab.cloud/sigcom-lincs/#/Download

Up-regulated or higher (245):
ABCC4, ABHD3, ACOT9, ADARB1, ADCY9, AEBP1, AFP, ALDH2, ALOX5, ANKRD28, APLP2, APOC1, APOE, ARHGAP29, ARHGAP45, ARNT2, ASB13, ATP2A2, ATP2A3, BCL7A, BDNF, BIK, BIRC7, BMP4, BNC2,
BRD1, C2, C2CD5, CAB39, CASP2, CD22, CD79A, CD79B, CDKN1C, CHAC1, CHIC2, CHRNA3, CHST15, CKAP4, CLGN, COL16A1, COL4A5, COL5A1, COL6A2, COLEC11, CPSF1, CPVL, CRISPLD2, CSGALNACT1, CSRP1,
CTBP2, CTSA, CTSZ, CXCL13, CXCL9, CYFIP2, CYP4B1, DAXX, DCP2, DCT, DDAH1, DEGS1, DICER1, DNAAF1, DNAJB6, DNAJC12, DNMBP, DNMT1, DVL1, EEF1D, EFHC1, EFR3A, EIF2S3, EIF5A, ELF4,
ENTPD4, EPB41L4B, EPHB2, ERLIN1, ESRP1, ESRP2, EXT1, FBLN1, FGFR2, FGFR4, FKBP4, FOXF1, FUT8, GABRE, GAL, GATA6, GLS, GNA11, GNAI1, GNAS, GNG11, GNG12, GNPTAB, GPD1L, GRHL2,
GSE1, GSTM3, HAMP, HAND1, HCK, HIC2, HIRA, HLA-DPA1, HMOX1, HNRNPL, HOXC6, HSPA8, HSPH1, IGF2BP3, IGFBP3, IGLL1, IMP4, ITGAE, JCHAIN, KCNS3, KLHL23, KLK7, KRT23, LAMA5, LAMB1,
LAMP5, LEF1, LGALS3BP, LHFPL2, LOX, LUM, LY6E, MAGEA3, MAGEA6, MALL, MAMLD1, MEIS1, MEIS2, MFAP4, MN1, MOSPD1, MTERF3, MTMR1, MTRR, MXRA8, MYO1D, MZB1, NBL1, NMU, NUTF2,
NVL, NXN, OGT, OSBPL10, OXA1L, P2RX5, PAX5, PCP4, PDE10A, PDGFRA, PDGFRL, PFKM, PFN2, PHF20, PHTF2, PLAC8, PLAT, PLEKHA5, PLXNA2, PLXND1, POU2AF1, PPP1R3C, PPP2R3B, PRDX4, PRKCA,
PRKCH, PRKDC, PRSS3, PUDP, PUF60, PWWP3A, QPRT, RAD21, RBFOX2, RBP1, REEP1, REPIN1, RFTN1, RGS4, RGS5, RNF130, RPS4Y1, RRBP1, SC5D, SCRIB, SEMA3C, SERPINB9, SHOX2, SLC16A6, SLC25A32,
SLC39A4, SLC7A1, SLC7A5, SLC7A8, SMC1A, SOCS1, SORL1, SQLE, SRC, SSBP2, STC1, STIP1, STT3A, SVIL, TBC1D4, TBL1X, TES, TFPI2, THAP11, TMEM131, TMEM243, TNFRSF21, TNS3, TOP2B, TPCN1,
TPSB2, TRAF5, TSPAN4, TSPYL5, TTC39A, TUBA4A, UBL3, USP25, UXS1, VPREB3, WASF1, WASHC4, WT1, WWC3, XCL1, XK, ZBTB18, ZFPM2, ZNF185, ZNF395

Down-regulated or lower (248):
ABCA8, ABCG2, ACTA2, ACTG2, ADIPOQ, ADRB2, AGR2, AIM2, AKAP7, AKR1C1, AKR1C3, ANO1, ANXA1, AOC3, APOLD1, AQP1, AQP4, ATP8B4, AZGP1, BBOX1, BCL2A1, BPGM, BTG2, BUD23, C1RL,
C5AR1, CA2, CADPS2, CALCRL, CARMIL1, CASP10, CAV2, CCK, CCND2, CD14, CD36, CD59, CDKN1A, CES1, CHI3L1, CHI3L2, CHMP2B, CHRDL1, CIAO3, CLIC2, COL15A1, COX7A1, CPD, CPPED1, CRYAB,
CRYBG1, CSTA, CSTB, CTNNA2, CTSK, CX3CL1, CX3CR1, CXADR, CXCL2, CXCL3, CXCL5, CXCL8, CYP1B1, CYP26B1, DEPP1, DHRS2, DMD, DSP, EFNB2, EGR2, ELL2, EMX2, ENPP2, ESR1, ETNPPL,
EVI2A, F13A1, FABP4, FABP7, FADD, FAM107A, FBP1, FBXO11, FBXO2, FDXR, FGF13, FGFR1, FLI1, FN1, FSCN1, GABRB1, GABRP, GASK1B, GIMAP6, GIPC2, GOLM1, GPM6B, GPRC5B, GRB7, GRIA2,
HLA-A, HLA-B, HOPX, HS3ST1, HSD11B1, HSPA6, ID4, IFIT1, IFIT3, IFRD2, IGFBP6, IKZF1, IL33, IRF6, ISG15, JAM2, KCNN4, KIF14, KLF9, KRT14, KRT15, KRT17, KRT5, KRT7, LAMC2,
LPAR6, LTF, MAP3K8, MCTP1, MEF2C, MEOX2, MERTK, METRN, MFAP5, MGP, MGST3, MMP1, MMP12, MMP3, MMP7, MS4A4A, MSMB, MSRA, MSX1, MT1E, MYBPC1, MYLK, MYRIP, NAP1L3, NAT1,
NCF2, NDFIP1, NEBL, NEDD9, NFKB2, NINJ1, NMB, NOD2, NPIPB3, NRN1, ODAM, OPTN, PAK1, PCK1, PDK4, PDZK1IP1, PEG3, PGAM1, PIK3R3, PIP5K1B, PLA2G2A, PLIN2, PMP2, POSTN, PTX3,
RAB11FIP1, RAC2, RBM47, RBP4, RCBTB2, RDX, RELB, RHOB, RPS26, S100A10, SCGB1D2, SCGB2A1, SCGB2A2, SCRG1, SEC61B, SELE, SELENOP, SERPINA1, SERPINA3, SERPINA5, SGCB, SH3GL2, SLC17A3, SLC1A1, SLC26A2,
SLC27A2, SLC2A3, SLC39A6, SLC39A8, SLC6A14, SLC6A8, SLPI, SORBS1, SPARCL1, SPP1, SRGN, ST8SIA4, STATH, SULT1C2, TAGLN, TANK, TCIM, TCN1, TENT5A, TF, TFF1, TFPI, TGFBR3, THBS2, THEMIS2,
TIMP3, TKTL1, TLR1, TLR4, TLR7, TMEM100, TMEM47, TNC, TNFAIP6, TNFSF10, TP63, TPD52L1, TPK1, TRAF3IP2, TRIM22, TRIP6, TRPS1, TUBB2A, WBP2, WIF1, ZFAND5, ZNF226, ZYX
